# Snapshot Depleted Polyamines Replete GSE111517 1

Organism: Homo sapiens
Source: Enrichr library RNAseq Automatic GEO Signatures Human
Set type: genes differentially expressed between conditions of a GEO RNA-seq study

Up-regulated or higher (250):
COX6C, DUSP9, H1-2, TCP1, HOXB6, VCP, TMEM256, LAMB1, H2AC4, CA2, LAMA4, SRRM2, SLC6A6, ANP32A, H4C8, CBR1, SH3PXD2B, CAP1, QARS, MRPS14, FABP5, HMGA1, H2BC17, HOXA11, DLX2,
SNRPE, HMGB1, RPAP3, TBCA, KRT18, SEPTIN9, LDLR, CRABP2, VAMP8, CHCHD10, ACTB, ZNHIT1, IFI30, SLC1A1, DPYSL2, TUBB2B, LTBP1, OSTF1, DCTPP1, ZNF608, ATP5MC1, PAF1, MRPL52, OAT, H2BC7,
RPL21, PSMC2, UCHL1, MBTPS1, CTB-50L17.10, RP11-475C16.1, ROBO1, CBR4, F8A2, PSMC1P1, TGFB1, CITED2, DDX23, FBN2, ANXA6, ACAT2, MAP1A, IDI1, PRRC2C, HMOX1, HSPB1, KRT8, IDH1, VCAN, HSPD1P1,
UNC5C, HNRNPA1P26, RPL26, FARSA, EIF5A, PIK3C2A, LIMA1, EIF4G1, CNN3, CPNE1, MORF4L2, DCAF6, SCD5, SQLE, CNN2, PABPC4, GABARAPL2, POP7, H2BC11, PDLIM1, CNOT3, H2AC12, NSDHL, GNL3, MAP4,
FDFT1, PA2G4, RPL3P2, OAZ1, MARCKS, COX6B1, ETFDH, NHSL3, LRRC42, IGSF8, GALK1, FXYD5, UTP18, CLIC1, H2BC12, MMS19, GCLM, EWSR1, PLAT, APEX1, VDAC1, TPM1, TUBB6, H2BC27P, EDC4,
H3C2, GTF2F2, ACAA1, PFN1, PFDN1, DBN1, H3C1, NTHL1, SH3BGRL3, CUTA, H4C2, NOLC1, RPL35, FSCN1, RPS9, CHD1, LRP10, HSPE1, IK, BAG3, NOTCH3, EIF4A3, SCAND1, SLC25A6, RPS25,
DBI, TFAP2A, NYNRIN, PIR, EIF1AX, HSPA1B, SH3BP1, SOD1, NDRG2, INSIG1, THOC7, AC004057.1, S100A10, RBMX, ANXA2, LAMP1, PLIN3, ITPA, ESRP2, NAV1, SAT1, LRP2, AMOT, OGFR, PCDH7,
H2AC20, MYO1C, RSRC1, RPL15P3, EIF3B, MCM5, RP11-424C20.2, TUBA1C, RANBP1, SNRPG, MRPL58, PKM, ACTG1, CTTN, ADGRE5, GLMP, HNRNPDL, OGDH, NDUFV2, H3C13, POP1, JUNB, ADRM1, BCL9, RPL35A,
PIN4, PRR13, SAP130, BCOR, STT3B, COL25A1, NME1-NME2, NUDT5, UQCRFS1P1, CAPN1, AFF1, ANKMY2, DNAJB1, SDF2L1, H1-3, ZCCHC12, BZW1, FUBP1, BCKDK, ATP5F1D, TUBA4A, RPL14, TUBB3, PROCR, RPL24,
PPP2R1A, GMNN, HOXC10, H2AZ1, SLC1A3, ALYREF, BTF3, SLIRP, MAP1LC3B2, UBXN1, TPI1, GAPDH, MRPS34, CORO1B, ECI2, NEFM, LY6E, FHOD1, PDK2, CILP2, ALDOA, TUBB4A, ISYNA1, H2AC25, DACH1

Down-regulated or lower (250):
AARS1, ABCA3, AC010522.1, ACAD10, ACAD11, ACER3, AGPAT5, AIG1, ALG2, ALG6, AMD1, AMFR, ANKFY1, AP1S2, AP3M2, AP3S2, ARL5B, ARL8B, ARMC10, ARRDC4, ASNS, ATF4, ATG4B, ATL3, ATMIN,
ATP2A2, AZIN1, BBS10, BCS1L, BLOC1S2, C12orf57, CCDC93, CDC42, CDK20, CDK5RAP3, CERS2, CERS6, CHD1L, CHD2, CLN6, CLPTM1L, CNIH1, CNIH4, CSNK1E, CSRP2, CUX1, DBT, DCAKD, DDX6, DGKE,
DPY19L1, DPY19L3, ECI1, EIF1, EIF3C, EMC1, ETNK1, FAM13B, FAM177A1, FAR1, FBXW4, FLVCR1, FNIP1, GATAD1, GDI1, GLB1L2, GNPTG, GPAA1, GPCPD1, GPHRA, GPR180, GTF2H2, GXYLT1, H6PD, HACD3,
HEMK2, ICMT, IFRD1, IFT56, IQGAP3, ITFG2, ITM2B, KDELR1, KDELR2, KIF18B, KLHL15, KLHL20, LAPTM4B, LINS1, MAGT1, MBTPS2, METTL25B, MIB1, MLEC, MPV17L, MTCH1, MTRNR2L1, MTX3, NAA20, NAAA,
NCR3LG1, NDST1, NDUFC2, NDUFS8, NR1D2, NSUN5P2, NT5DC3, ORMDL1, PABPN1, PAQR3, PATZ1, PDPK1, PEA15, PIGK, PIGU, PMAIP1, POLR3A, POMK, PPP1R15A, PPP2CB, PRKAB2, PRMT3, PRRC2B, PSEN1, PTP4A1,
PVR, PXMP2, RAB2B, RABL2B, RASSF1, RBM14-RBM4, RBM18, RCN2, REEP3, RNF145, RNF149, RPS4XP6, RUSF1, SAMD8, SEC11A, SEC11C, SELENOK, SESTD1, SETD7, SFT2D1, SHC2, SLC16A1, SLC23A2, SLC25A16, SLC25A17,
SLC25A3, SLC30A9, SLC35A3, SLC35B1, SLC35B4, SLC35D1, SLC35F1, SLC35F2, SLC35F5, SLC3A2, SLC44A1, SLC6A8, SLC7A1, SLC7A11, SLC7A5, SLF2, SMG9, SNF8, ST7L, SUGP2, SUMF2, SURF4, SYP, TAOK2, TEX261,
TGFBR1, THAP5, TM9SF1, TMBIM6, TMED2, TMEM106B, TMEM106C, TMEM128, TMEM161B, TMEM181, TMEM192, TMEM230, TMEM245, TMEM33, TMEM38B, TMEM39A, TMEM87A, TMEM9B, TNPO2, TSC22D3, TTC14, TTC19, TUBE1, TXNDC5, TXNIP,
TXNL4A, UBE2S, UBE2SP2, UBE3C, UBR3, UGGT1, UPF1, USP11, XBP1, YIPF4, YIPF6, ZBTB10, ZBTB21, ZFP30, ZFX, ZMPSTE24, ZNF100, ZNF12, ZNF14, ZNF181, ZNF264, ZNF268, ZNF273, ZNF354B, ZNF383,
ZNF420, ZNF430, ZNF431, ZNF473, ZNF529, ZNF548, ZNF551, ZNF562, ZNF566, ZNF574, ZNF619, ZNF7, ZNF714, ZNF721, ZNF768, ZNF772, ZNF776, ZNF791, ZNF793, ZNF805, ZNF84, ZNF841, ZNF845, ZNF850, ZNF92

Study: GSE111517
